Organism: Homo sapiens
Source: Enrichr library LINCS L1000 Chem Pert
Set type: genes differentially expressed after treatment with a drug or compound
Resource: https://clue.io/

Up-regulated or higher (102):
- POLD4 (DNA polymerase delta 4, accessory subunit)
- IGHM (immunoglobulin heavy constant mu)
- BEX4 (brain expressed X-linked 4)
- RITA1 (RBPJ interacting and tubulin associated 1)
- CYP51A1 (cytochrome P450 family 51 subfamily A member 1)
- CASP8 (caspase 8)
- TPM1 (tropomyosin 1)
- PRKAG2 (protein kinase AMP-activated non-catalytic subunit gamma 2)
- CCDC144A (coiled-coil domain containing 144A)
- FSCN1 (fascin actin-bundling protein 1)
- APEH (acylaminoacyl-peptide hydrolase)
- GNL3L (G protein nucleolar 3 like)
- CA14 (carbonic anhydrase 14)
- MARS1 (methionyl-tRNA synthetase 1)
- GDI2 (GDP dissociation inhibitor 2)
- HSPH1 (heat shock protein family H (Hsp110) member 1)
- CALM1 (calmodulin 1)
- GAPDH (glyceraldehyde-3-phosphate dehydrogenase)
- GPX3 (glutathione peroxidase 3)
- COPS7A (COP9 signalosome subunit 7A)
- NPRL3 (NPR3 like, GATOR1 complex subunit)
- CLN5 (CLN5 lysosomal BMP synthase)
- FRS3 (fibroblast growth factor receptor substrate 3)
- GNG5 (G protein subunit gamma 5)
- ZNF586 (zinc finger protein 586)
- INF2 (inverted formin 2)
- ADGRE5 (adhesion G protein-coupled receptor E5)
- DIO3 (iodothyronine deiodinase 3)
- HADH (hydroxyacyl-CoA dehydrogenase)
- ASPN (asporin)
- CNOT6 (CCR4-NOT transcription complex subunit 6)
- EAF2 (ELL associated factor 2)
- PHGDH (phosphoglycerate dehydrogenase)
- CALM3 (calmodulin 3)
- DIAPH1 (diaphanous related formin 1)
- CHN1 (chimerin 1)
- PLS1 (plastin 1)
- C5 (complement C5)
- CNTN1 (contactin 1)
- ADCY3 (adenylate cyclase 3)
- JMJD7 (jumonji domain containing 7)
- VIPAS39 (VPS33B interacting protein, apical-basolateral polarity regulator, spe-39 homolog)
- CASP10 (caspase 10)
- C1orf56 (chromosome 1 open reading frame 56)
- NREP (neuronal regeneration related protein)
- ZNF821 (zinc finger protein 821)
- POLG2 (DNA polymerase gamma 2, accessory subunit)
- SHTN1 (shootin 1)
- NOL3 (nucleolar protein 3)
- BSPRY (B-box and SPRY domain containing)
- BAZ2A (bromodomain adjacent to zinc finger domain 2A)
- ING1 (inhibitor of growth family member 1)
- CD44 (CD44 molecule (IN blood group))
- ATP11B (ATPase phospholipid transporting 11B (putative))
- CLEC16A (C-type lectin domain containing 16A)
- FKBP1A (FKBP prolyl isomerase 1A)
- NQO2 (N-ribosyldihydronicotinamide:quinone dehydrogenase 2)
- JUN (Jun proto-oncogene, AP-1 transcription factor subunit)
- ARHGEF7 (Rho guanine nucleotide exchange factor 7)
- ADAMTS8 (ADAM metallopeptidase with thrombospondin type 1 motif 8)
- BUB1 (BUB1 mitotic checkpoint serine/threonine kinase)
- CEP135 (centrosomal protein 135)
- FUBP1 (far upstream element binding protein 1)
- CD40 (CD40 molecule)
- RASGRF1 (Ras protein specific guanine nucleotide releasing factor 1)
- TERF2IP (TERF2 interacting protein)
- NFX1 (nuclear transcription factor, X-box binding 1)
- CHN2 (chimerin 2)
- TG (thyroglobulin)
- GFAP (glial fibrillary acidic protein)
- SCYL3 (SCY1 like pseudokinase 3)
- STIMATE (STIM activating enhancer)
- SFN (stratifin)
- CACYBP (calcyclin binding protein)
- BMAL1 (basic helix-loop-helix ARNT like 1)
- CCL25 (C-C motif chemokine ligand 25)
- ATOSB (atos homolog B)
- HAX1 (HCLS1 associated protein X-1)
- FZD1 (frizzled class receptor 1)
- IFNA2 (interferon alpha 2)
- CTF1 (cardiotrophin 1)
- NET1 (neuroepithelial cell transforming 1)
- HBB (hemoglobin subunit beta)
- ITGB5 (integrin subunit beta 5)
- IDS (iduronate 2-sulfatase)
- AK2 (adenylate kinase 2)
- MNAT1 (MNAT1 component of CDK activating kinase)
- CRTAP (cartilage associated protein)
- ATP6V1E1 (ATPase H+ transporting V1 subunit E1)
- DECR2 (2,4-dienoyl-CoA reductase 2)
- EPN2 (epsin 2)
- DICER1 (dicer 1, ribonuclease III)
- MEST (mesoderm specific transcript)
- ELAC2 (elaC ribonuclease Z 2)
- IGFBP1 (insulin like growth factor binding protein 1)
- GAR1 (GAR1 ribonucleoprotein)
- COQ8A (coenzyme Q8A)
- CHST5 (carbohydrate sulfotransferase 5)
- HSP90B1 (heat shock protein 90 beta family member 1)
- FGF21 (fibroblast growth factor 21)
- GRM4 (glutamate metabotropic receptor 4)
- IL13RA1 (interleukin 13 receptor subunit alpha 1)

Down-regulated or lower (54):
IREB2, TXNRD1, CFLAR, MAPKAPK2, FAM149B1, SBSPON, DNASE1L1, BBS4, ALX3, ATP2B1, ARSD, HDC, UTP25, TMCO1, FKBP4, NRAS, ACSBG1, DUSP3, ICAM3, CD164, BHLHE40, CCNC, ADM, NALF2, FLJ42627,
DAG1, TPI1, BDH2, ASXL2, DOCK6, B4GALT1, ITCH, L1TD1, MISP, TLE6, CYP4F11, APLNR, OPLAH, DDX17, FBXO38, ASMT, TJP1, CCR9, CARMIL1, COG7, ISL1, XPNPEP2, ASMTL, DENND3, AMDHD2,
L1CAM, ANKRA2, CDC40, CNOT4

Gene set: CPC006 LOVO 6H-geldanamycin-10.0
